Organism: Homo sapiens
Source: Enrichr library SysMyo Muscle Gene Sets
Set type: genes differentially expressed in disease samples or models against controls
Resource: http://sys-myo.rhcloud.com/

Up-regulated or higher (94):
OS9, CT868723.4, GM13305, PRPF39, XPA, APOBEC2, GJB6, TIMP2, C1QTNF1, KMT5C, ARG1BPNT1, TNNT1, TPP2, MYL11, DSC1, VSX2, MAPK8, CHRNG, KRT31, TMED2, CMTM4, ANKZF1, 2810453I06RIK, 2610101N10RIK, SIRPA,
HAND1, YJU2, TNNC1, CR974586.2, NQO1, TNNT3, ACTC1, RPRM, RASGRP2, EIF2S3Y, MS4A6B, EDIL3, HEXA, MTHFD2, DNTT, MYOM2, PDLIM3, WBP11, LDHB, PYGM, SEMA3C, RAB3IP, CBFA2T3, TNNI1, CKM,
KLK1B16, CD247, MYH3EPHB6, ERBB3, CYP2J6, DUSP6, TSHR, SGCA, EGR2, ACTN3, ZC3H12A, ANK1, SPINK4, CSN1S2BP, GCNT2, ZFP934, SET, ARID1A, EXOSC10, RPS4X, CDKN1C, HAL, SMYD1, CHCHD10, MYBPH,
ATP2A1, NCR1, MUTYH, KRT16, TM7SF2, S100G, RGS6, SHH, PGAM2, GDF3, MYOG, KRT27, CTNNA1, NUFIP1, HOXA1, GM2002, SLC29A2, TGM3, RNF114

Gene set: MGS127 C2c12 myotube diff v undiff PMID 12837262
Study: PMID:12837262
